Organism: Homo sapiens
Source: Enrichr library Proteomics Drug Atlas 2023
Set type: proteins whose abundance changes after treatment with a compound
Resource: https://www.nature.com/articles/s41587-022-01539-0

Up-regulated or higher (147):
- ABCB1 (ATP binding cassette subfamily B member 1)
- ABCB11 (ATP binding cassette subfamily B member 11)
- ABHD2 (abhydrolase domain containing 2, acylglycerol lipase)
- ABHD4 (abhydrolase domain containing 4, N-acyl phospholipase B)
- APOE (apolipoprotein E)
- ARG2 (arginase 2)
- ARHGAP23 (Rho GTPase activating protein 23)
- ATF3 (activating transcription factor 3)
- ATXN1 (ataxin 1)
- BLZF1 (basic leucine zipper nuclear factor 1)
- C1QTNF3 (C1q and TNF related 3)
- CCDC158 (coiled-coil domain containing 158)
- CCN1 (cellular communication network factor 1)
- CCN2 (cellular communication network factor 2)
- CCPG1 (cell cycle progression 1)
- CD55 (CD55 molecule (Cromer blood group))
- CDKN1B (cyclin dependent kinase inhibitor 1B)
- CEP85L (centrosomal protein 85L)
- CHRNA5 (cholinergic receptor nicotinic alpha 5 subunit)
- CLU (clusterin)
- COL12A1 (collagen type XII alpha 1 chain)
- COL14A1 (collagen type XIV alpha 1 chain)
- CPA4 (carboxypeptidase A4)
- CPN1 (carboxypeptidase N subunit 1)
- CREB3L2 (cAMP responsive element binding protein 3 like 2)
- CREG1 (cellular repressor of E1A stimulated genes 1)
- CRY1 (cryptochrome circadian regulator 1)
- CYP4F11 (cytochrome P450 family 4 subfamily F member 11)
- DAAM1 (dishevelled associated activator of morphogenesis 1)
- DAPK1 (death associated protein kinase 1)
- DGKD (diacylglycerol kinase delta)
- DNAJB9 (DnaJ heat shock protein family (Hsp40) member B9)
- EIF2AK3 (eukaryotic translation initiation factor 2 alpha kinase 3)
- ENO1 (enolase 1)
- ERN1 (endoplasmic reticulum to nucleus signaling 1)
- ERO1B (endoplasmic reticulum oxidoreductase 1 beta)
- F2 (coagulation factor II, thrombin)
- F5 (coagulation factor V)
- FGA (fibrinogen alpha chain)
- FGB (fibrinogen beta chain)
- FGF19 (fibroblast growth factor 19)
- FN1 (fibronectin 1)
- FOSB (FosB proto-oncogene, AP-1 transcription factor subunit)
- FOSL2 (FOS like 2, AP-1 transcription factor subunit)
- GEM (GTP binding protein overexpressed in skeletal muscle)
- GLUL (glutamate-ammonia ligase)
- GTPBP2 (GTP binding protein 2)
- HBA1 (hemoglobin subunit alpha 1)
- HERPUD1 (homocysteine inducible ER protein with ubiquitin like domain 1)
- HID1 (HID1 domain containing)
- HIVEP2 (HIVEP zinc finger 2)
- HKDC1 (hexokinase domain containing 1)
- HMGCR (3-hydroxy-3-methylglutaryl-CoA reductase)
- HMGCS1 (3-hydroxy-3-methylglutaryl-CoA synthase 1)
- HRH1 (histamine receptor H1)
- HSP90B1 (heat shock protein 90 beta family member 1)
- HSPA5 (heat shock protein family A (Hsp70) member 5)
- HYOU1 (hypoxia up-regulated 1)
- IBTK (inhibitor of Bruton tyrosine kinase)
- IFRD1 (interferon related developmental regulator 1)
- IGFBP3 (insulin like growth factor binding protein 3)
- INAVA (innate immunity activator)
- INHBA (inhibin subunit beta A)
- IRS2 (insulin receptor substrate 2)
- ISG20 (interferon stimulated exonuclease gene 20)
- ITPKC (inositol-trisphosphate 3-kinase C)
- JUN (Jun proto-oncogene, AP-1 transcription factor subunit)
- LAMB3 (laminin subunit beta 3)
- LAMC2 (laminin subunit gamma 2)
- LAPTM4A (lysosomal protein transmembrane 4 alpha)
- LARP1B (La ribonucleoprotein 1B)
- LARP6 (La ribonucleoprotein 6, translational regulator)
- LATS2 (large tumor suppressor kinase 2)
- LRRC58 (leucine rich repeat containing 58)
- LYSMD3 (LysM domain containing 3)
- MAFF (MAF bZIP transcription factor F)
- MAP1B (microtubule associated protein 1B)
- MAP1LC3B2 (microtubule associated protein 1 light chain 3 beta 2)
- MAP2 (microtubule associated protein 2)
- MARCHF6 (membrane associated ring-CH-type finger 6)
- MCL1 (MCL1 apoptosis regulator, BCL2 family member)
- MICAL2 (microtubule associated monooxygenase, calponin and LIM domain containing 2)
- MSMO1 (methylsterol monooxygenase 1)
- NBR1 (NBR1 autophagy cargo receptor)
- NFE2L1 (NFE2 like bZIP transcription factor 1)
- NFIL3 (nuclear factor, interleukin 3 regulated)
- NIBAN1 (niban apoptosis regulator 1)
- NRXN3 (neurexin 3)
- NUCKS1 (nuclear casein kinase and cyclin dependent kinase substrate 1)
- OCLN (occludin)
- OS9 (OS9 endoplasmic reticulum lectin)
- OSGIN2 (oxidative stress induced growth inhibitor family member 2)
- OSMR (oncostatin M receptor)
- PIP (prolactin induced protein)
- PIP5K1A (phosphatidylinositol-4-phosphate 5-kinase type 1 alpha)
- PLEK (pleckstrin)
- PLEKHB2 (pleckstrin homology domain containing B2)
- PNPLA8 (patatin like domain 8, phospholipase A2)
- PSAP (prosaposin)
- PTP4A1 (protein tyrosine phosphatase 4A1)
- RNASE4 (ribonuclease A family member 4)
- RND3 (Rho family GTPase 3)
- RNF145 (ring finger protein 145)
- RNF4 (ring finger protein 4)
- SARAF (store-operated calcium entry associated regulatory factor)
- SEC11C (SEC11 homolog C, signal peptidase complex subunit)
- SEC24D (SEC24 homolog D, COPII component)
- SEL1L (SEL1L adaptor subunit of SYVN1 ubiquitin ligase)
- SELENOK (selenoprotein K)
- SELENOS (selenoprotein S)
- SEMG1 (semenogelin 1)
- SEMG2 (semenogelin 2)
- SERPINE1 (serpin family E member 1)
- SESN2 (sestrin 2)
- SGCB (sarcoglycan beta)
- SLFN5 (schlafen family member 5)
- SMOX (spermine oxidase)
- STC2 (stanniocalcin 2)
- SYNE3 (spectrin repeat containing nuclear envelope family member 3)
- SYVN1 (synoviolin 1)
- TEN1 (TEN1 subunit of CST complex)
- TIMP3 (TIMP metallopeptidase inhibitor 3)
- TMBIM6 (transmembrane BAX inhibitor motif containing 6)
- TMEM39A (transmembrane protein 39A)
- TMEM41B (transmembrane protein 41B)
- TMEM59 (transmembrane protein 59)
- TNFAIP1 (TNF alpha induced protein 1)
- TNFRSF10B (TNF receptor superfamily member 10b)
- TNKS (tankyrase)
- TOR1AIP2 (torsin 1A interacting protein 2)
- TRIM16 (tripartite motif containing 16)
- TRIM2 (tripartite motif containing 2)
- TSPYL2 (TSPY like 2)
- TUB (TUB bipartite transcription factor)
- TUFT1 (tuftelin 1)
- TULP3 (TUB like protein 3)
- UAP1 (UDP-N-acetylglucosamine pyrophosphorylase 1)
- UBC (ubiquitin C)
- UBE2J1 (ubiquitin conjugating enzyme E2 J1)
- UPP1 (uridine phosphorylase 1)
- USP53 (ubiquitin specific peptidase 53)
- VTN (vitronectin)
- WIPI1 (WD repeat domain, phosphoinositide interacting 1)
- WSB1 (WD repeat and SOCS box containing 1)
- WSB2 (WD repeat and SOCS box containing 2)
- ZFP36 (ZFP36 zinc finger CCCH-type)
- ZNF697 (zinc finger protein 697)

Down-regulated or lower (149):
ABHD14A ADGRL1 ANTKMT ARHGAP11A ARHGEF39 ASF1B ASPM ATF6B AURKA BIRC5 BMPR1A BUB1 CBX2 CCNA1 CCNA2 CCNB1 CCND1 CCNI CD320 CDC20 CDC25B CDCA7 CDCA7L CDCA8 CENPF
CEP72 CFAP36 CHST12 CLSPN COA5 CUEDC2 CXXC5 CYB5A CYP24A1 DDN DLGAP5 DNAH6 DUSP7 EGR1 EPOP EREG ERVMER34-1 ESCO2 EVA1C EXO1 F2R FBRSL1 FBXO5 FOXC1 GAS6
GMNN GOLM1 HGFAC HLA-C HLA-F HMCES HOXB7 HOXB8 IER5L ILRUN IRX4 KIF18B KIF22 KIFC1 KLF10 KLF13 KLF16 KLHL23 KLHL42 KMT5A LINGO1 MELK MID1IP1 MMP15 MRFAP1
MSX1 MT1F MT2A MYRF NECTIN1 NEIL3 NEK2 NEO1 NPTXR NR1D1 OBI1 ONECUT3 PCLAF PDE4B PDP2 PIMREG PITX1 PKMYT1 PLK1 PRC1 PRELID1 PROSER3 PSRC1 PTK7 PTPRD
PTTG1 RAD51AP1 RARG RHOBTB3 RNF168 RNF216 RRM2 RTL8C SAPCD2 SCAND1 SDC1 SDC4 SEMA4B SEMA6B SGO1 SGO2 SINHCAF SIVA1 SKP2 SORL1 SOX4 SOX9 ST6GAL1 STMN3 SUV39H1
SYTL2 TCF12 TCF19 TCF3 TGOLN2 TIMM23 TIPE1 TK1 TMEM132A TMEM51 TMEM98 TNS4 TOB2 TP73 TPGS1 TPGS2 TRIB1 TYSND1 UHMK1 USP37 ZBTB25 ZIC2 ZNF367 ZNF580

Set: NMS-873
